# BC-51-ME52_0.01uM

Organism: Homo sapiens
Source: Harmonizome dataset NIBR DRUG-seq U2OS MoA Box Gene Expression Profiles
Set type: drug perturbation
Association: gene-drug perturbation associations by differential expression of gene following drug perturbation
Measurement: gene expression by RNA-seq

Dose=0.01uM, 3,3'-Diindolylmethane, Indoleamine 2,3-dioxygenase Inhibitors;Androgen Receptor Antagonists;Aryl Hydrocarbon Receptor (AhR) Agonists targeting AHR, AR, IDO1 (Novartis, 3071)

Increased expression (4):
NME1, RPL7A, RPL38, MT1E

Decreased expression (2):
- RPL11 (ribosomal protein L11)
- NFKBIA (NFKB inhibitor alpha)

Link: https://pubchem.ncbi.nlm.nih.gov/compound/3071
